Organism: Homo sapiens
Source: CM4AI KOLF21J CRISPRi Gene Perturbation Atlas, Harmonizome

Up-regulated genes (238):
ADAMTSL2 DRAXIN ARHGAP30 FGF5 CFAP157 FGR ADAD2 SCN10A SMIM45 GREM2 COL19A1 AKR7A3 TNS2 MS4A4A UNC93A STOML3 RPS15A MYLK2 PCID2 TAF9B LRRD1 RPS13 UPB1 ARR3 ITK
CCL27 NR5A1 RNF148 OR2AT4 LTB4R2 CHCHD1 ACSS1 FNDC8 KCNA2 CEBPA AIPL1 SDR9C7 GBA2 SPATA4 EMX2 ZNF132 TRAPPC1 SEPTIN14 TOMM20L CSDC2 OR6B1 PSG1 TMEM72 ANXA10 SLC1A2
SLC25A41 C19orf53 SPTLC3 RAN ATP10B TTPA TGM6 EIF1 CHRD CDKN2A USP26 PDZD9 ERVV-2 KISS1R RP1 SEPTIN6 CHAD CAPS ATP6V0E1 OR56B2 BFSP2 CRACD DCLK1 TRPV3 SHOX2
EGFL6 WNT10B ZIC2 TRPM5 DBH GLS LBX2 RPL7A DPP6 KIF19 C1QTNF9 ADAMTS12 SPTSSB PRPS1 ACTR2 ADRA2A BIRC7 SAMD7 RGS22 ANGPTL8 FAM151A TMBIM6 MGAM2 NLRC5 PCYT1A
CARD6 GALR3 FAM240C HAUS1 PEBP4 OR56A4 THPO KCNA1 GCNT3 FADS1 ALOXE3 MAPK8IP2 SEC31A SCRT1 THSD8 RAB44 LOC124904542 AREG OR9A2 HMGCS1 ZNF558 NOTCH2NLB SLC51B ZNF98 MUC22
TGM4 ACOT1 GLIPR2 PRSS55 IRF5 CHRNB4 SYT15B RPS12 PDE6G SBSPON FAM32A RASL11A PLA2G4E CCN3 NSG2 OXER1 PMP2 ABCC11 THEMIS CXCL16 F7 PHB2 TACR2 CXCR4 PEAR1
C2CD4D HMX3 LOC124906010 PHF24 IREB2 NUGGC DUSP15 HSF4 TRIM77 RGL4 MAGEB17 MRPS18A PLAAT2 CCNO MMP13 CTNNA1 BTLA TNRC6C ZC3H11D KLHL6 NANOS3 ETV2 SRSF12 XAB2 KMO
FAM90A1 TM4SF19 CXCL6 GLRA3 THSD4 C11orf97 EMILIN1 P2RY6 C20orf204 INKA2 DCXR DNAAF1 ROM1 VMAC ARRDC1 CFAP74 C20orf144 GRB7 TMPRSS5 OR2AG1 RAB33A ADAT3 TSGA10IP LGR5 PAK3
TEKTL1 RORA GCSAM SLC28A1 MROH6 GIPC3 PIP NOG GPRC5D ZFYVE1 SLC7A4 TM4SF20 HHLA1 P3R3URF TMC7 GOLGA6L4 SLC6A13 MYOC TIMD4 ORM2 HYAL3 MR1 INHBC KLF2 RPAP1
EBP NBEA IRF8 TAS2R19 CD163 CFL2 RAB3A TAF1C AANAT LRRC63 GLOD5 SIRT7 SLITRK2

Silenced gene: BRK1
